Set: siP53 GSE72359 mcf7:476
Species: Homo sapiens
Database: Enrichr library MCF7 Perturbations from GEO
Study: GSE72359
Set type: genes differentially expressed in MCF7 cells after a perturbation
Resource: http://www.ncbi.nlm.nih.gov/geo/

Up-regulated or higher (231):
SMAGP, ORMDL2, STRAP, RPL10A, COL3A1, TMEM64, NAP1L1, SCIN, ZNG1F, RPS17, EBAG9, MRPS28, RPL8, PTP4A2, NRIP1, BTG1, EIF3E, HNRNPA1, ZNF706, DDX47, RPS25, RPS18, RACK1, LAPTM4B, FYTTD1,
DYNLL1, UBL3, BAMBI, ISOC1, RHOBTB3, NRAS, SNHG6, HNRNPH2, NIPSNAP2, EIF4B, SNHG8, AGR2, DENR, LOC100129361, MT2A, COX6A1, PCBP2, GPR160, ZNG1A, LXN, ARMCX6, BCAS3, NAA50, TOB1, PRSS23,
MATN2, CD164, RPS3A, CYB5A, RPLP2, RPS9, UGDH, MT-ND4, PALLD, EPS8, WSB2, ARMCX1, SRSF9, CXCL12, EEF1G, NQO1, RPLP0P6, ELOVL2, CD47, AZIN1, HSPA1A, DECR1, ZNF217, MTHFD2, PTGES3,
RPL7, VAT1L, ARMCX3, ZNF664, GSTM3, CLEC3A, PLOD2, BEX3, RNF11, PEBP1, YWHAZ, FZD6, CDK2AP1, PTDSS1, KRT8, LACTB, LUZP6, SGK3, SETD1B, RPL30, RPS4X, RPS13, CCT2, GTF2IP1, RPS8,
LIMA1, TMBIM6, DHX40, LYPLA1, MT-ND3, IER3, SELENOF, MFSD1, PTMAP5, GABARAPL2, NEK7, MTDH, KPNA2, ACTL6A, PPP1R3C, ATP6V1C1, HSP90AA1, CDKN1B, PFDN5, RPS12, PPA1, MT-ATP6, PABPC1, PPP3CA, RACGAP1,
MT-CO3, HNRNPA1L2, SELENOP, NPY1R, SLC39A8, TMT1A, KTN1, RSL24D1, PDRG1, SGPP1, RAN, CNIH1, RND3, MRPS35, SLC38A2, H2AZ1, DCPH1, KRT18, ERP29, THOC7, REEP5, ZCCHC8, RPS11, LOC728825, RPL19,
MICU2, RPS2, YES1, RAB31, KLF10, RPS5, IFT57, PPT1, PABPC3, ATP5MC2, RPL22, CRISPLD1, SLC25A32, UBA2, PLEKHF2, TSPAN13, IRX3, C1QBP, DAZAP2, RPL36AL, XBP1, RPLP1, ID1, TPD52, NACA,
CD63, KCNJ8, FHL2, GOLPH3, TWSG1, RPS29, CTSH, PNRC2, ABRACL, RPL9, HEBP1, HSBP1, TFPI2, RPS27A, TOP2B, IGFBP5, DCAF6, DERA, PARD6B, DKK1, OAZ1, RPS26, GCSHP5, YBX3, PDCD4,
CD9, TPI1, TBK1, MGST1, GAPDH, MTMR12, GLO1, XPOT, HOXC6, PFN2, ATP1B1, PRR13, ATP5F1B, RPS3, BMI1, RPLP0, TMED2, SH3BGRL, CYP1B1, NCOA3, DCAF13, COX4I1, EEF1B2, RPL5, MUCL1,
ERH, CDIPT, RPL13A, CPNE3, C12orf57, RPS14P3

Down-regulated or lower (369):
RAB5IF, CALCR, CLIC1, PBK, ATP5MF, TYMS, MRPL36, PHPT1, GFRA1, STOM, NEDD8, PTTG1, SAC3D1, RPL22L1, CCDC47, ATP6AP1, CENPH, ACAT2, TMEM14A, SNRPF, UQCRQ, CAPN2, SLBP, VBP1, NDUFA13,
CKS1B, SSR4, HSPB1, CCT7, S100A10, ACTR10, PCBP1, MELK, CEP15, UFD1, TXNDC12, MIB1, PSMB7, PSMC3, PFN1, ARPC5L, TMEM203, CHCHD1, PGAM1, PSMD8, TSTD1, POLR2J, PARK7, SF3B5, SERPINA3,
MORF4L1, PAPSS2, INHBB, EIF3H, SEC11A, PSMA7, UBE2S, TRIP13, RABGGTB, NDUFB3, CD24, MRPL41, UBA5, S100A16, PEG10, GON7, KITLG, DDB2, ATP6V1G1, SYTL5, MT-CO1, HSD17B10, ARPC3, LRP11, C9orf40,
LOC100506847, MRPL40, CDKN3, ZNF367, PLP2, NDUFB1, SLC7A2, SULF2, FDFT1, ANP32B, AMIGO2, PPM1E, LASP1, TUBB4B, UBE2E2, PRPF4, SPCS1, FHL1, HINT1, PPIC, SNRPB, SNRPD2, EAF1, ATP6V0B, NSA2,
LAPTM4A, KRT10, MRPL15, HNRNPAB, MYO5C, EBNA1BP2, NDUFA12, ZFP36L2, GALNT12, SCRIB, LSM3, AP3S1, RRM2, DHTKD1, PRDX4, MMGT1, DHCR7, PTBP1, SDC4, BUB3, FUCA2, ATP5MK, MICA, PTP4A1, NTAQ1,
LRR1, ANAPC11, SET, TNFRSF12A, ASNS, HEATR6, COX8A, SLC6A14, BOLA3, SETP4, MRPL13, SEC61B, TMEM38B, DOK7, EDF1, RCN2, CRELD2, GGCT, PAM, INSIG1, DPM3, SLC16A14, TLE1, ATP5MC1, PPP1CA,
BMP7, PSMA4, SNRNP25, UBE2M, LPCAT1, RPL41, DBI, STUB1, NDUFS3, IARS1, DYNC2I2, COA4, CLDN7, SCUBE2, TXNDC17, NHERF1, CD81, NDUFS6, ATRAID, FEN1, TRMT112, RBX1, BMPR1B, ALDOA, RAD23B,
TXN, SLC26A2, ILF2, TALDO1, DAD1, LSM7, NDUFB10, NDUFA1, CDC20, AIDA, POLR2I, PSMB4, NDUFB4, GGH, GRB14, NDUFA3, HEXB, RBM24, PAFAH1B3, TUBB6, NUP37, KYNU, ARPP19, COX6B1, ENO1,
TAGLN2, PCLAF, LOC100131262, DDOST, ASS1, MRPS30, CMC2, PSMG3, TMEM205, AP1S1, NFYB, TACSTD2, LGALS3, ARL8B, EIF5, S100A11, S100A14, SKA2, SERF2, AREG, CYC1, TNFRSF11B, TXNDC5, IRAK1, RAD51C,
DANCR, TUBB, MORF4, RTRAF, LOC100506100, KARS1, MGP, CDK1, NIPSNAP3A, SNRPG, HMGN3, COXFA4, SLC39A6, RMI1, TMED9, ODC1, UBXN4, IER2, ATP5PD, UBE2C, RPRM, NQO2, LOC645722, PRELID1, CHCHD4,
GID8, IFITM3, ARPC2, SLC9A6, SOD1, TUBG1, EIF1, STC1, DDB1, H2BC12, RFK, LOC100288985, SLIRP, CUTA, MSMO1, BLOC1S2, VKORC1, TMEM106C, TUBB3, RPA3, ZWINT, SAPCD2, YWHAB, GBE1, STRA13,
RAB5A, CSNK2B, PPIB, NT5DC1, AP2S1, DNAJC12, DCXR, PDCD10, PPP6C, ACTB, TMSB10, MZT2A, FXYD3, PPM1D, SEC13, ROBO1, BASP1, RNASEH2A, BMPER, CEBPB, RPL10, ISCA1, BCAS2, EIF3K, PSMD12,
HMGCR, MLH1, VDAC2, SPINT2, ITGB3BP, CIAO2B, RPS27L, DYNLT3, POLR2L, PMPCA, PSMD14, IER5, PHLDA2, SEM1, IDI1, SLC16A6, RNPS1, GET1, ANXA6, LAMTOR1, RTN4, PSMB6, RPL12, ISCA2, TBCB,
MEA1, MAPK1IP1L, ADAT1, AMZ2, C12orf75, RRAGA, RPN2, TXNRD1, HNRNPH3, KLF4, GLB1, BRK1, CFAP20, GNB2, ROMO1, CDC50A, PCNA, HSPA5, SFN, HSP90AB1, MT-ND2, PSMA1, PRC1, UBQLN1, EEF1A2,
ALYREF, LGALS1, SURF1, TENT5A, SEC16A, UGP2, PSMC5, TSEN34, POLE3, MAPK6, NDUFB2, SELENOW, CKS2, SNRPA, MRPL34, SYNGR2, POLR2G, SLC25A3, PPDPF
